Set: CRCGN008_HEPG2_24H:P22
Species: Homo sapiens
Database: Harmonizome dataset Carcinogenome Chemical Perturbation Carcinogenicity Signatures
Description: nitrosoethylmethylamine 4.92 um perturbation at 24 h in HEPG2 (Carcinogenome)
Set type: small molecule perturbation
Association: gene-small molecule perturbation associations by differential expression of gene following small molecule perturbation
Measurement: gene expression by L1000 assay

Increased expression (30):
- CHEK2 (checkpoint kinase 2)
- AMDHD2 (amidohydrolase domain containing 2)
- ABCC5 (ATP binding cassette subfamily C member 5)
- CXCR4 (C-X-C motif chemokine receptor 4)
- TATDN2 (TatD DNase domain containing 2)
- UBQLN2 (ubiquilin 2)
- CBR3 (carbonyl reductase 3)
- DYRK3 (dual specificity tyrosine phosphorylation regulated kinase 3)
- CHN1 (chimerin 1)
- EGF (epidermal growth factor)
- HLA-DRA (major histocompatibility complex, class II, DR alpha)
- APBB2 (amyloid beta precursor protein binding family B member 2)
- MAP7 (microtubule associated protein 7)
- HEBP1 (heme binding protein 1)
- CEBPD (CCAAT enhancer binding protein delta)
- ZNF589 (zinc finger protein 589)
- RB1 (RB transcriptional corepressor 1)
- LPAR2 (lysophosphatidic acid receptor 2)
- CEP57 (centrosomal protein 57)
- GRB10 (growth factor receptor bound protein 10)
- SSBP2 (single stranded DNA binding protein 2)
- NSDHL (NAD(P) dependent 3-beta-hydroxysteroid dehydrogenase NSDHL)
- PIH1D1 (PIH1 domain containing 1)
- MAPKAPK5 (MAPK activated protein kinase 5)
- EPHA3 (EPH receptor A3)
- CYCS (cytochrome c, somatic)
- SETD5 (SET domain containing 5)
- PSMB8 (proteasome 20S subunit beta 8)
- EFL1 (elongation factor like GTPase 1)
- CPB1 (carboxypeptidase B1)

Decreased expression (24):
CDC20, PSMD2, ZNF586, HERPUD1, PPP2R3C, PRPF4, MAPK13, PKIG, TLCD3A, RALA, HEATR1, RNF167, CTNND1, OXA1L, STAT4, CASP3, AP2M1, USP21, RIC8A, HSPA8, SLC7A5, SLAMF7, SMIM44, PSMB10
